Modules of co-essential genes from genome-wide CRISPR screens of cancer cell lines (Wainberg and others, 2021)
Organism: Homo sapiens
Each line gives the genes, then the name.

ADCYAP1, AFG3L2, ANKRD12, ANKRD30B, ANKRD62, APCDD1, ARHGAP28, CEP192, CEP76, CETN1, CIDEA, CLUL1, COLEC12, DLGAP1, EMILIN2, ENOSF1, EPB41L3, FAM210A, IMPA2, L3MBTL4, LAMA1, LDLRAD4, LPIN2, LRRC30, MC2R, METTL4, MPPE1, MTCL1, MYL12A, MYL12B, MYOM1, NDC80, NDUFV2, PPP4R1, PTPRM, RAB12, RAB31, RALBP1, RNMT, SPIRE1, TGIF1, THOC1, TMEM200C, TUBB6, TWSG1, TXNDC2, YES1, ZBTB14, ZNF519 -> Module 160
KMT2D, MAU2, NIPBL, PAGR1, PAXIP1, PDS5B, PRR12, RAD21, SMC3, STAG1, YWHAE -> Module 161 (enriched for chromosome, centromeric region)
ADD3, ATOH7, C10orf55, GNL1, PDCD4, TOMM40L, USMG5, WASF1 -> Module 162
ADI1, KCNT2, KISS1, KRT33A, PTGS2, TNNI1, YWHAQ -> Module 163
ADIPOQ, APOD, ATP11B, ATP13A4, BCL6, BDH1, CAMK2N2, CEP19, CHRD, CLCN2, CLDN16, CRYGS, DGKG, DLG1, DVL3, EHHADH, FAM131A, FAM43A, FGF12, FYTTD1, GMNC, GPR160, HRASLS, HRG, HTR3D, IGF2BP2, IQCG, KIAA0226, KLF7, LAMP3, LEPREL1, LRCH3, MAGEF1, MAP3K13, MB21D2, MCCC1, MFI2, MUC20, MUC4, NRROS, PDCD6, PLD1, RTP2, SLC51A, SLC7A14, TBCCD1, TCTEX1D2, TM4SF19, TMEM207, TMEM44, TNK2, TP63, TPRG1, VWA5B2, WDR53, XXYLT1, ZDHHC19 -> Module 164 (enriched for O-glycan processing)
ADIPOR2, ATF7IP, BAP1, FAM208A, IRF8, KIAA1551, MORC2, MPHOSPH8, PPHLN1, SETDB1, TRIM24, TRIM33 -> Module 165 (enriched for methylated histone binding)
ADM, DZANK1, ERICH1, ETAA1, PRG4, SLC35G2 -> Module 166 (enriched for developmental growth)
ADPGK, ADSL, DERL1, GMPS, NFE2L2, PGD, RPE, RPIA, SLC33A1, SLC35B4, SUCO, TAPT1, TKT -> Module 167 (enriched for endoplasmic reticulum unfolded protein response)
ADPRHL1, ANKRD10, ATP11AUN, ATP4B, BIVM, CARKD, CHAMP1, CLDN10, CLN5, CLYBL, COL4A1, COMMD6, DACH1, DCT, DCUN1D2, DOCK9, DZIP1, EDNRB, EFNB2, ERCC5, F7, FBXL3, FGF14, GAS6, GPR180, GPR183, GRTP1, IRG1, IRS2, ITGBL1, KCTD12, LECT1, LMO7, MBNL2, METTL21C, OXGR1, PCCA, PCDH9, PIBF1, PROZ, RAB20, RAP2A, RNF113B, RNF219, SLC15A1, SLITRK1, SLITRK5, SPACA7, TBC1D4, TMCO3, TMEM255B, TMTC4, TNFSF13B, TPP2, UBAC2, UCHL3, UGGT2, ZIC2, ZIC5 -> Module 168 (enriched for positive regulation of B cell proliferation)
ADPRHL2, AGO1, AGO3, AGO4, AGTRAP, ATPIF1, AZIN2, BEST4, BSDC1, BSND, C1orf123, C1orf216, C1orf228, CCDC28B, COL8A2, DCDC2B, DLGAP3, DNALI1, ERMAP, EVA1B, EXO5, EXTL1, EYA3, FAAH, FABP3, FAM167B, FAM229A, FAM76A, FHL3, FNDC5, GJA4, GJB3, GJB4, GJB5, GPR3, GUCA2B, HCRTR1, HIVEP3, HPCA, HPCAL4, IQCC, KCNQ4, KDF1, KIAA0319L, KNCN, LAPTM5, LCK, LURAP1, MAP7D1, MARCKSL1, MATN1, MFSD2A, MPL, MUTYH, NKAIN1, OSCP1, PCSK9, PEF1, PPT1, PTAFR, PTCH2, RAB3B, RCAN3, RIMS3, RSPO1, S100PBP, SCMH1, SLFNL1, SMIM12, ST3GAL3, TEKT2, THEMIS2, TMEM125, TMEM234, TMEM39B, TSSK3, TXLNA, WDR65, ZBTB8A, ZBTB8B, ZCCHC17, ZFP69, ZFP69B, ZMYM1, ZNF362, ZNF684, ZNF691, ZSCAN20 -> Module 169 (enriched for miRNA binding)
ABTB2, ADRB2, CHRM4, IGSF22, INSC, PRR5L, SAA1, TMEM86A, VASH2 -> Module 170
ADTRP, ALDH5A1, BLOC1S5, C6orf52, CD83, CDKAL1, DCDC2, DTNBP1, EDN1, ELOVL2, F13A1, FAM65B, GCM2, GCNT2, GFOD1, GPLD1, HIST1H1T, HIST1H4A, HIST1H4G, HIVEP1, HLA-G, ID4, KDM1B, KIAA0319, KIF13A, MAK, MBOAT1, MCUR1, NEDD9, NHLRC1, NRSN1, OR5V1, PRL, PRSS16, RBM24, RNF144B, RNF182, SCGN, SLC17A2, SLC17A4, SMIM13, SOX4, STMND1, SYCP2L, TBC1D7, TMEM14B, TMEM14C, TMEM170B, TPMT, ZNF184, ZNF322 -> Module 171 (enriched for nucleosome)
AEN, CDCP2, CLDN19, DEPDC1, MPL, PKHD1L1, RIMKLA, SMPDL3B, TMED5 -> Module 172
ACOX3, ADD1, AFAP1, APBB2, ATP10D, BEND4, BLOC1S4, CCKAR, CHRNA9, CNGA1, CORIN, CWH43, DCAF4L1, FRYL, GABRA4, GABRB1, GABRG1, GRXCR1, HTRA3, KCNIP4, KCTD8, KLHL5, LIMCH1, MRFAP1L1, N4BP2, NIPAL1, NWD2, OCIAD1, PACRGL, PGM2, POLN, PPP2R2C, RAB28, S100P, SHISA3, SLAIN2, SLC10A4, SLC34A2, SMIM14, TBC1D1, TEC, TLR10, TLR6, TMEM156, TXK, UCHL1, WDR19, ZAR1, ZCCHC4 -> Module 173 (enriched for nervous system process)
ABLIM3, ADRA1B, AFAP1L1, BTNL8, C5orf47, CAMK2A, CBY3, CREBRF, EIF4E1B, FABP6, FCHSD1, GRM6, HMP19, MXD3, N4BP3, PCDHA13, PHYKPL, PRR7, RASGEF1C, RUFY1, SOX30, UNC5A, ZNF454, ZNF879 -> Module 174
AFF1, ELL2, FURIN, HERPUD1, IKBKB, IKZF3, IRF4, IRS1, MED13L, MEF2C, NFKB1, POU2AF1, PRDM1, RELB, SIK3, SMAD7, SPTY2D1, TCF3, UBALD2 -> Module 175 (enriched for artery morphogenesis)
AFF4, BPTF, DEK, SMARCA5, SPTY2D1, TCEB3 -> Module 176 (enriched for positive regulation of gene expression, epigenetic)
AAGAB, AFTPH, AGFG1, AP1B1, AP1G1, AP1M1, AP1M2, AP1S1, AP2B1, AP2S1, HEATR5B, RAB11A, RAB14 -> Module 177 (enriched for regulation of defense response to virus by virus)
AADAT, AGA, CASP3, CBR4, CLDN24, ETFDH, GLRA3, HAND2, HPGD, KLHL2, MAP9, MTNR1A, NPY1R, SFRP2, SPATA4, TLR2, VEGFC -> Module 178 (enriched for response to amino acid)
AGAP1, ANHX, CHFR, DIP2A, MZF1, P2RX2, PRMT2, PXMP2, S100B, SLC27A5, ZBTB45, ZNF10, ZNF140, ZNF26, ZNF605, ZNF84, ZNF891 -> Module 179 (enriched for RNA polymerase II transcription factor activity, sequence-specific DNA binding)
ADH1B, AGAP3, FAM161A, ITGB1BP1, KIDINS220, RAB8B, TMEM60 -> Module 180 (enriched for cell periphery)
AGAP4, CBWD6, EIF3C, FAM25A, FAM90A1, GOLGA8O, HMGB1, LIMS3, MAPK9, MTRNR2L2, NBEAL1, NPIPB6, OR4F5, POTEE, TBC1D3, ZNF254, ZNF705D, ZNF728 -> Module 181
AGBL4, CNKSR1, CSF3R, EXD3, NADK, SLC22A16, TAAR6 -> Module 182
ACSS1, ADAM33, ADRA1D, ANKEF1, AP5S1, APMAP, ATRN, AVP, BANF2, BFSP1, BMP2, C20orf141, C20orf194, C20orf202, C20orf26, C20orf27, C20orf78, CDC25B, CENPB, CST1, CST11, CST7, CST8, CST9, CSTL1, DDRGK1, DEFB125, DEFB126, DEFB128, DEFB132, DZANK1, EBF4, FAM110A, GFRA4, GNRH2, HAO1, HSPA12B, ITPA, LAMP5, LRRN4, LZTS3, MACROD2, MAVS, MGME1, NANP, NAPB, NINL, NKX2-4, OTOR, OXT, PANK2, PAX1, PCED1A, PCSK2, PDYN, PLCB1, PLCB4, PRND, PRNP, PROKR2, PTPRA, RAD21L1, RALGAPA2, RASSF2, RBBP9, RIN2, RNF24, RRBP1, RSPO4, SCP2D1, SCRT2, SDCBP2, SEL1L2, SIGLEC1, SIRPB1, SIRPG, SLC23A2, SLC4A11, SLX4IP, SMOX, SPEF1, SYNDIG1, TGM3, THBD, TMEM230, TMEM239, TMEM74B, UBOX5, ZNF133, ZNF337 -> Module 183 (enriched for killing of cells of other organism)
AADACL3, AGMAT, AGTRAP, ALDH4A1, APITD1, ARHGEF19, C1QB, C1orf127, ECE1, ESPN, FAM131C, FAM76A, FBXO44, FBXO6, GPR3, HTR6, IL22RA1, LDLRAD2, MASP2, MTFR1L, MUL1, NBL1, NECAP2, NIPAL3, NPPA, NR0B2, PADI1, PADI3, PINK1, PLA2G2F, PRAMEF7, PRAMEF8, RSG1, SFN, TCEA3, TMEM51, TNFRSF1B, TRNP1, WDTC1, WNT4, ZNF436 -> Module 184 (enriched for complement activation)
AGO2, ANKRD52, DGCR8, DICER1, DROSHA, KBTBD8, PPP6C, PTPN23, TARBP2, TNRC6A, VPS45, VPS8, XPO5, ZFYVE20 -> Module 185 (enriched for RNA phosphodiester bond hydrolysis, endonucleolytic)
C14orf80, C16orf59, C2CD3, CCDC77, CCP110, CENPJ, CEP120, CEP135, CEP152, CEP350, CEP44, CEP57, CEP63, CEP97, FGFR1OP, HYLS1, KIAA1731, MIIP, PCM1, PCNT, PLK4, POC1A, PPP1R35, PPP2R3C, RTTN, SASS6, SPICE1, STIL, TBC1D31, TRIM37, TUBD1, TUBE1, WRAP73 -> Module 186 (enriched for centriole)
ADSSL1, AK7, AMN, ANKRD9, APOPT1, ASPG, ATG2B, ATXN3, BAG5, BCL11B, BEGAIN, C14orf142, C14orf177, C14orf79, CCDC85C, CCDC88C, CDC42BPB, CEP170B, CHGA, CKB, CRIP1, CRIP2, CYP46A1, DIO3, DLK1, EML1, EML5, EVL, EXOC3L4, FAM181A, FBLN5, GALNT16, GOLGA5, GPR68, HHIPL1, IFI27, JAG2, KCNK13, KIF26A, KLC1, MOAP1, MOK, MTA1, NUDT14, PACS2, PPP1R13B, PPP4R4, PRIMA1, RD3L, RIN3, RPS6KA5, SERPINA11, SERPINA12, SERPINA3, SERPINA4, SERPINA9, SETD3, SLC24A4, SLC25A29, SLC25A47, SMEK1, SPATA7, TC2N, TCL1B, TDRD9, TECPR2, TEX22, TMEM121, TSHR, UBR7, UNC79, ZBTB42 -> Module 187 (enriched for serine-type endopeptidase inhibitor activity)
ACTRT3, AGTR1, ARHGEF26, BCHE, CLDN11, CPB1, EIF2A, ERICH6, GPR160, GPR171, IGSF10, LRRC31, MFSD1, NDUFB5, P2RY14, PFN2, PHC3, PLSCR1, PLSCR2, PPM1L, SAMD7, SCHIP1, SELT, SERPINI1, SERPINI2, SI, SKIL, SLC2A2, SLC7A14, SLITRK3, TM4SF4, VEPH1 -> Module 188
AHCYL2, DPY19L4, EFCAB11, HDAC1, IZUMO2, SLC25A45, SLC36A1 -> Module 189
ABRACL, AHI1, ARHGAP18, CLVS2, ENPP1, ENPP3, EPB41L2, FABP7, HDDC2, IFNGR1, LAMA2, METTL24, MOXD1, MTFR2, NKAIN2, OLIG3, OR2A4, PDE7B, PRSS35, RSPO3, SAMD3, SGK1, SLC22A16, SLC35F1, SMLR1, SOGA3, STX11, TAAR2, TAAR6, TCF21, TPD52L1, VNN1 -> Module 190 (enriched for ATP metabolic process)
AHNAK, ATG2A, B3GNT1, BAD, BBS1, BSCL2, C11orf84, C11orf85, CCDC88B, CD248, CHRM1, DNAJC4, FERMT3, FKBP2, FLRT1, GPHA2, HRASLS5, KCNK4, MACROD1, MAP4K2, METTL12, MS4A15, MS4A4A, MS4A6A, NAALADL1, NRXN2, NUDT22, PGA3, PLA2G16, PPP2R5B, PRDX5, PYGM, RARRES3, RASGRP2, RCOR2, SAC3D1, SCGB1A1, SCGB1D1, SCGB1D2, SCGB1D4, SCGB2A1, SCGB2A2, SIPA1, SLC22A10, SLC22A11, SLC22A25, SLC22A6, SLC22A8, SLC22A9, SLC25A45, SNX15, SPDYC, SYT7, TM7SF2, TMEM109, TMEM179B, TRPT1, VEGFB, ZFPL1 -> Module 191 (enriched for inorganic anion transport)
AHR, AIP, ANKMY2, ARNT, HSPA4, KLF6, NRP1, STIP1, TIPARP -> Module 192 (enriched for platelet-derived growth factor receptor signaling pathway)
AIDA, ARID4B, BROX, C1orf95, FAM71A, HHIPL2, HIST3H3, MARC1, OBSCN, TRIM17, ZNF695 -> Module 193
AIFM2, BATF3, CNIH1, FBXO8, RAB1A, TGDS -> Module 194 (enriched for COPII vesicle coating)
ABRACL, AIG1, ARHGAP18, CTGF, ECHDC1, ENPP1, ENPP3, FABP7, FUCA2, HDDC2, HEY2, MOXD1, MTFR2, NKAIN2, NMBR, OLIG3, OR2A4, PDE7B, PHACTR2, PLAGL1, RSPO3, SAMD3, SLC22A16, SMLR1, STX11, TAAR2, TAAR6, TCF21, TMEM200A, TPD52L1, VNN1 -> Module 195 (enriched for ATP metabolic process)
AIM1, ARMC2, BVES, C6orf211, FAM26D, IFNGR1, KIAA1919, LAMA4, MTFR2, MYO6, POPDC3, PTP4A1, SNX14, WASF1 -> Module 196 (enriched for cAMP binding)
ALKBH8, CTU1, CTU2, DPH3, ELP2, ELP3, ELP4, ELP5, ELP6, IKBKAP, KTI12, MMS19, MOCS3, NR2C2AP, PUS3, RNF25, URM1, ZPR1 -> Module 197 (enriched for transcription elongation factor complex)
AK2, ATP1B3, BATF3, CCND3, IKZF1, IRF4, JUNB, MYB, PTPN1, PTPN2, RORC, SBNO2, SOS1, SP110, STAT3 -> Module 198 (enriched for osteoclast differentiation)
AK6, C1D, CCDC59, CIRH1A, DHX33, EXOSC1, EXOSC10, HEATR1, IMP3, IMP4, KRR1, NOC4L, NOL10, NOL6, NOP9, PDCD11, POP5, RBM19, RPS7, TAF1C, UTP15, UTP20, WDR18, WDR43, WDR75 -> Module 199 (enriched for small-subunit processome)
